BRD-K23478508_-666_HEPG2_6.0_h_10.0_um
Homo sapiens, Harmonizome dataset LINCS L1000 CMAP Signatures of Differentially Expressed Genes for Small Molecules

Set type: small molecule perturbation
Association: gene-small molecule associations by differential expression of gene following small molecule perturbation
Measurement: gene expression by L1000 assay

Increased expression (70):
1060P11.3, ADM, APOD, ARID4B, ARID5B, ATF3, BCL6, BMP2, CCL2, CCL20, CCN1, CCN2, CD9, CHI3L1, CHIC2, COL11A1, CXCL8, DLX2, DUSP1, DUSP6, EDN1, EFNA1, EGFR, EGR1, ELANE,
ESR1, FOSB, GABPB1, GADD45A, GADD45B, GPM6A, HBEGF, HCAR3, HES1, ICAM1, IER3, IRS2, JUN, KLF9, LEF1, MAFF, MAOA, MAP1LC3B, MAP2K3, MMP8, MT1E, MT1F, MT1G, MT1H, MT1HL1,
MT1X, NR4A2, NR4A3, NTRK2, NTS, PMAIP1, RGS1, RHOB, RND3, RUBCNL, SATB1, SCD5, SFRP1, SLC7A1, SMAD3, TSPAN7, TUFT1, TXNIP, YBX3, ZBTB18

Decreased expression (25):
- AHNAK2 (AHNAK nucleoprotein 2)
- ANXA6 (annexin A6)
- C6orf62 (chromosome 6 open reading frame 62)
- CDC20 (cell division cycle 20)
- CDC25B (cell division cycle 25B)
- CSRP1 (cysteine and glycine rich protein 1)
- DDC (dopa decarboxylase)
- DLK1 (delta like non-canonical Notch ligand 1)
- DNAJB1 (DnaJ heat shock protein family (Hsp40) member B1)
- DPYSL2 (dihydropyrimidinase like 2)
- HMGCS1 (3-hydroxy-3-methylglutaryl-CoA synthase 1)
- HMGN3 (high mobility group nucleosomal binding domain 3)
- HSPA6 (heat shock protein family A (Hsp70) member 6)
- HSPA8 (heat shock protein family A (Hsp70) member 8)
- LAPTM4B (lysosomal protein transmembrane 4 beta)
- MAT2A (methionine adenosyltransferase 2A)
- MEF2C (myocyte enhancer factor 2C)
- MSMO1 (methylsterol monooxygenase 1)
- OSBPL10 (oxysterol binding protein like 10)
- PLK1 (polo like kinase 1)
- PRUNE2 (prune homolog 2 with BCH domain)
- SEL1L3 (SEL1L family member 3)
- SERPINB5 (serpin family B member 5)
- TUBB (tubulin beta class I)
- VCAN (versican)
